Gene set: Transciptome 18 Breast Llines GSE152102 7
Species: Homo sapiens
Database: Enrichr library RNAseq Automatic GEO Signatures Human
Study: GSE152102
Set type: genes differentially expressed between conditions of a GEO RNA-seq study

Up-regulated or higher (250):
TCF12, GNAI1, ROBO2, IGF2BP3, HIGD1A, APLP2, GLUL, TFPI2, BICC1, ANKRD33B, FZD5, NUAK1, RASSF9, SALL4, RHEX, MXRA5, AHNAK, PUDP, CA12, WDR82, AC011043.1, USP3, OLFML1, KANK2, ATP11A,
TSPAN13, PNMA8A, RAB15, ARNT2, CTDSPL, DHFR, EML1, GAB2, MDM2, COL1A2, SCIN, WLS, GPC4, CERT1, KIF2A, LAMB1, PELI2, KRT18, TMTC1, ASRGL1, H1-3, HS2ST1, TRIM71, LPGAT1, SNX2,
OXA1L, TJP2, TPD52L1, LIN28A, PTAR1, TNFRSF11B, SLC44A5, TCEAL7, SEPTIN2, SEMA3D, TENT5A, CYFIP2, RB1, N4BP2, SMARCA1, TPM1, CDCA7, DLC1, HOXA10, ATP6V0A2, GNG11, MTHFD1, LNPEP, SLC16A10, ADNP2,
PCLAF, CITED2, VCAN, LAMC1, MSRB3, ADGRL2, FZD4, CLU, FREM2, PAICS, RAB3B, ZNF704, FOXO1, PKP2, ABLIM1, COL5A2, RIPOR2, ALDH1A1, PLAAT3, FGFR2, STON2, ADAM10, MFHAS1, ANXA4, TMSB15A,
PDHB, PLEKHA7, ZEB1, CSNK2A1, PEG10, GPX8, CADPS2, GLUD1, BCL9, MYLK, NTS, CCNI, IGFBP7, AKR1C1, TRIM2, PLBD1, DUSP6, CD99, TLN2, NLN, ZBTB10, ADD3, DCDC2, CAD, AP1S2,
USP44, COL4A1, SKP2, FBL, MYH10, PIK3R1, GLYR1, GSR, KITLG, ID4, LGR4, VLDLR, CALD1, SPRY1, GLIS3, DPYD, SOX17, MCM6, EIF4EBP2, MSI2, UNC13B, CAMK2D, CBX5, SLC39A10, CCNG1,
ITM2C, CREB3L2, MAGED1, SEMA3C, ARID5B, SLIT2, SHROOM3, EZR, ABCB6, NUDT4, PRTG, ERBB2, FAM171B, ARSL, HSPA4L, PDPN, TIMELESS, NR2F2, MAP3K1, UTRN, ITM2B, ARHGAP35, HOXA9, HIPK2, COBLL1,
BEX3, F2R, WDR91, PHTF2, GOLIM4, HMGA2, FARP1, SUSD4, PI4KA, SDC2, KIRREL1, PCBP2, PREX2, ANK1, CROT, H3C2, PDGFC, CALCRL, H1-2, TCAF1, GPC3, H2AZ2, PLXND1, TRRAP, NUP210,
MATCAP2, IGF2BP1, BLOC1S2, POLR2A, SSBP3, GSTM3, STRADB, PLCXD1, STX18, SKAP2, MINDY2, AGR2, PRKCA, TOP2B, TXNDC12, MECOM, RFX7, TMEM47, CA2, PTPRD, ACAA2, SPRY2, AKAP19, FLRT3, IQGAP2,
GTF2IP4, MFAP3L, SERINC5, DAPK1, VPS54, ATP5MC2, TTC28, VCL, PLS3, ERLIN1, TMEM167A, RPL22L1, H2BC5, NTN4, PRUNE2, CHD4, COL4A5, AFAP1L2, IGF2BP2, CA8, TGFBR3, JADE1, ITGAV, TCEAL9, ARHGAP23

Down-regulated or lower (250):
AC013461.1, ACSL1, ADGRF1, AK4, AKR1B1, AKT3, ALDH1A3, ALKBH3, AMIGO2, ANKLE2, ANXA3, ANXA8, APOL6, ARHGAP32, ATP6V1B2, B2M, BACE2, BHLHE40, BIRC3, BMAL2, BNC1, BROX, BTG1, C3, C6orf62,
CCDC71L, CCL20, CCNL1, CD44, CD59, CD9, CDCP1, CDH13, CDH2, CDH3, CDK6, CEP15, CHML, CHMP1B, CLDN1, CLMP, COL8A1, COXFA4L3, CRYBG1, CSGALNACT1, CXCL1, CXCL2, CXCL3, CXCL6, CXCL8,
CYLD, CYP1B1, DCBLD1, DCBLD2, DDX60, DDX60L, DOCK5, DSC2, DSC3, DSE, DSG3, DST, DUSP4, EDN1, EHF, EIF3M, ELL2, EMB, ERAP2, ERO1A, ETS1, ETV6, F3, FAP, FBXO28,
FBXO32, FDCSP, FERMT1, FLT1, FN1, FRMD6, FSTL1, FXYD5, GALNT3, GALNT6, GDA, GLIPR1, GM2A, GNE, GOLGA8A, GOLT1B, GPRC5A, GRAMD1B, GREM1, GRHL2, HAS2, HEPHL1, HSD17B12, HSD17B2, IFNGR1,
IL1A, IL1B, IL24, IL36G, IL6, INHBA, IRF1, ITGA1, ITGA2, JAK1, KCTD3, KMO, KYNU, LAMA3, LAMC2, LCN2, LGALS8, LPCAT2, LRRC59, LYPLAL1, MACC1, MAL2, MARCKS, MBOAT2, MGST1,
MKKS, MPZL2, MT-CO2, MTHFD2L, MTRNR2L10, MYO1D, MYO5B, MYO6, NAMPT, NAPG, NAV1, NBPF14, NCOA7, NDUFAF5, NFE2L3, NFIB, NFKBIZ, NNMT, NR3C1, OCLN, OLR1, OSMR, OVOS2P, PALLD, PAPPA,
PCNX2, PDE4B, PDE8A, PDP1, PEA15, PGLYRP4, PGM2L1, PLAT, PLAU, PLOD2, PLSCR1, PMEPA1, PRDM1, PRELID3B, PRKAR2B, PRNP, PRRG4, PRSS12, PTGS2, PTPN2, PTPRK, RAB27B, RAB31, RABGGTB, RARRES1,
RBP1, RC3H2, RCAN1, RDH10, RIN2, RP11-726G1.1, RP5-862P8.2, S100A2, S100A8, S1PR1, SACK1B, SAMD9, SAT1, SDC4, SEC23B, SEH1L, SERPINA3, SERPINB2, SERPINB3, SERPINB4, SERPINB5, SERPINB6, SERPINB7, SFRP1, SGK1,
SH3TC2, SIPA1L2, SLC25A37, SLC39A8, SLC43A3, SLC6A15, SLFN5, SLPI, SLX4IP, SMS, SOD2, SOX9, SPART, SSR3, ST6GAL1, ST6GALNAC5, STEAP4, STK26, TAB3, TACSTD2, TBL1XR1, TC2N, TGFB2, TGFBI, THBS1,
TIFA, TIPARP, TLE4, TM4SF1, TMEM123, TMEM45A, TNC, TNFAIP3, TNFAIP6, TPM4, TTC39B, TXN, UBASH3B, UGT8, UHMK1, VGLL3, VMP1, VNN1, WNT5A, ZC3H12C, ZDBF2, ZDHHC13, ZDHHC21, ZMPSTE24, ZNFX1
